Organism: Homo sapiens
Source: Harmonizome dataset CMAP Signatures of Differentially Expressed Genes for Small Molecules
Set type: small molecule perturbation
Association: gene-small molecule associations by differential expression of gene following small molecule perturbation
Measurement: gene expression by microarray

Increased expression (100):
TFEB HECW1 MST1L FADS2 CD1A LIMCH1 GMPR MED25 SYNE3 PTCRA DDR1-DT KLK2 NEUROD4 CHRNB2 LEFTY2 RGS14 ASAP3 CBX2 CLPS CDC25A UPK3B KRT8 RO60 KIF1C RBFA
ZNF695 CDC42 HR CDC42BPA PDZRN4 ASPH TAP2 SPRR1A TBXA2R CALB2 WNT16 AHNAK2 CDH2 GABRE LOC157562 PLCD1 CYP17A1 PML RELN CD44 ATP2A1 PIGR DGAT1 IL11 SOX10
ZBTB43 KIAA0894 CEACAM3 RAD54L2 DSC2 TLN1 PDE4A XRCC6 SLC13A3 NPTX2 RAD23B GNPTAB TCHH GRM8 CEBPD SERHL2 OTOR ACACB RPS3A SPTBN4 CLTC FBXW4P1 HHLA1 IGLL1 FZR1
PTGER3 SPAM1 IL25 SNX1 FAM135A CDKAL1 GFAP SECTM1 MDM4 ARL4C FGFR1 BICDL1 TNFRSF25 MYL4 MAPK8IP3 SPAG6 FGF6 LRRTM2 PDGFB BHLHE41 STK17A DNALI1 LCN1 IKZF3 MFAP5

Decreased expression (97):
MCC, PITPNM1, POLL, ACADS, FGF23, STAB2, FBXW7, ZXDC, PTPRS, ZMYM1, TNFSF9, TSLIG2, PAIP2B, PROS1, TMA16, BCOR, SLC38A12, FAM30A, KCNN2, CWF19L1, CUL9, GNAZ, CINP, TMEM53, FOXRED2,
FAAP24, TOM1, CPSF7, PLEKHM2, UBE2L6, MUM1, H4C4, DUSP2, AHDC1, KLHL21, ZNF862, MC1R, FKBP10, KLC2, STX1A, PTBP2, PRF1, ZNF468, TRMT2A, HDAC11, SLC9A8, KDM5C, ERN2, C21orf91, TTBK2,
BCL9, OSGIN1, TFAP4, NUDT18, FKBP14, ZNF816, SMIM14, XRCC3, MAGEB2, PLXNA3, ZNF747, CPTP, ZNF254, PLCB3, PTPRU, CA5BP1, CDKN2AIP, FLT4, PRKAA1, IQSEC2, ZNF141, MUL1, C1orf159, CHML, PLEKHO2,
ASH1L, SLC25A23, CLSPN, NFKBIL1, MNX1, HTR1E, GPR87, KBTBD11, GPR21, TRIM25, POMGNT1, NPFFR1, ALS2CL, STEAP3, ZNF442, GPRIN2, PLA2G3, SUV39H1, NPIPB3, AFAP1, USP20, ZNF354A

Gene list: pentolonium-2305
